Organism: Homo sapiens
Source: PROGENy, expression response to pathway perturbation

Most responsive genes, best first:
1. Up: DUSP6, SPRED2, SPRY2, ETV5, EPHA2, PHLDA2, FOSL1, SPRY4, DUSP4, SLCO4A1, ETV4, PHLDA1, ETV1, SLC20A1, DUSP5, STX1A, ELK3, NT5E, PHC2, SPRED1, TCOF1, BZW1, CCND1, AREG, UBA2, TNFRSF10A, PWP2, PNP, TRIB1, GPR3, HMGA2, POLR3G, YRDC, DCBLD2, SLC35F2, LRP8, AEN, TOP1, ENTR1, CDCA4, FERMT1, SLC4A7, GRPEL1, XRCC3, E2F3, PRNP, LDLR, MCL1, WDR3, CBFB, MCMBP, MIER2, KRR1, NUP50, GATAD2A, BRIX1, UBASH3B, DUSP7, RNF138, KMT5A, STK17A, SMURF2, HMGA1, MPHOSPH6, PALS2, CAPN15, TEX10, TAF1A, KCTD5, MMP1, QSOX2, GTPBP4, SH2B3, RNF126, LIF, TSR1, RRP1, NIP7, MCFD2, SERPINB8, SLC25A32, EGR1, DDX21, CCDC86, USP36, RASSF8, PUM3, QTRT2, POLR1G, TNFRSF12A, PITPNC1, EIF4E, PDSS1, NPAS2, PLK3, MRGBP, UBIAD1, TEX30, NUP153, MYEOV, BLM, SH3TC2, MAK16, SLC25A15, IER2, PVR, ODC1, POLR1E, TOMM34, RFWD3, ITGA6, LONRF3, SEH1L, TRMT6, ANO1, CRY1, NLE1, UBE2S, GART, PPAT, NOC3L, IPO7, MAGOHB, NDUFAF4, SLC45A3, WDR74, URB2, PFDN2, FIP1L1, FJX1, FOXD1, DSCC1, TGFA, PTPN12, SNRPB, CDC45, NAA15, RFC3, WDR43, CDC42EP2, IER3, ORC6, IRAK1, SLC35G2, MYO19, RPP25, MCM10, CRLF3, ECT2, MYC, GNL2, ZNF696, MAFF, HPCAL1, ESF1, TAGLN3, CHD1, UPP1, STEAP1, SLC25A19, MAD2L1, BYSL, PPRC1, AMD1, NOM1, WNK4, ERRFI1, NCL, POLR2D, LYAR, CEP72, KBTBD2, LRATD2, CCNE1, EIF5A2, PLAUR, DHODH, ENTPD6, TFAM, CHAF1A, ARPC5L, ISG20L2, ZNF473, TRA2B, GJB3, PLEK2, MRTO4, NOLC1, NSUN2, NOL6, S100A16, SMTN, EIF2B2, FBXO45, TFB1M, TMEM185B, SOWAHC, HBEGF, ITPRID2, KIF23, CDK5R1, DAZAP1, ITPR3, NUP54, TCERG1, NOP16, DIAPH1, GEMIN4, PPM1G, UCHL5, ZNF215, ENOPH1, RAD18, AXIN1, UTP18, UBE3C, DNAJC2, WWTR1, HES1, PRMT3, PNO1, ATAD2, HAUS6, HEATR1, HSPA14, PSMC3IP, SMAGP, PUS1, STK10, HJURP, EGR3, KCNN4, TXLNG, PXN, CHSY1, ERCC6L, HAS3, WDR12, TLR4, SURF2, HNRNPAB, NTSR1, TOMM40, ARHGEF2, IFRD2, MLX, PAK1IP1, SNRPD1, SYNCRIP, DCAF13, RRP1B, TIPIN, TRIP13, CDC25A, RRM2, RIF1, KPNA4, RBM15, POLR3D, NOP14, ACOT7, RAN, RRP7A
2. Down: TMEM59, C11orf71, GABARAP, ECH1, SH3BGRL, PBLD, NNT, STX8, SCPEP1, BDH2, ASB8, PIK3C2B, DAZAP2, TRIM52, TNS3, TMUB2, ARHGEF17, MAN2B2, PRCP, SIRT2, RAB26, FAM149B1, SIDT2, LAMB2, ZBTB3, ZSCAN31, RAB5B, MCCC1, SRP14, SPG11, FMO5, MGST3, NHSL3, PBX1, DNASE2, TMT1A, RRAGC, TOM1, KANSL1L, SELENOP, MSRB2, ANXA4, DGLUCY, SYNPO, VPS13C, VPS39, BSDC1, NMRK1, ACOT8, DCTN3, CAT, ARMCX3, HADHB, ARMCX6, SGSM3, SSBP2, DBP, PLPP1, H2AC6, ITFG1, RABGAP1, ATP6AP1, CTSD, EPS8L2, PSAP, TRADD, GSTK1, CTSA, GALT, SELENBP1, CSAD, CHD3, SSH3, BBS9, DYNC2LI1, TOX4, GPX4, H2BC21, KIF13A, PIK3IP1, B3GALT4, ZNF350, TMEM219, RWDD2A, FASTK, CRYZL1, LAMP2, ABHD4, SLC16A4, CLU, IFT81, BBS1, PBXIP1, KIAA0319L, MAGED1, TSPAN31, C1RL, MID1, DECR1, HIGD2A, THBS3, AAMDC, CD24, MTUS1, COX7C, MEIS1, OS9, TP53INP1, MAGED2, TBC1D17, RETREG2, LGALS3, VPS8, PRDX5, ZNF226, GRN, CDK19, RNF170, ECHDC2, ALDH3B1, VAMP8, ZNF608, PDK2, ING4, GSTA4, ASAH1, ZBTB20, HSD17B4, SEZ6L2, ARL6IP5, MATN2, CARF, NDUFA2, ADD3, MINDY1, GOLGB1, VPS35L, SYF2, ACBD4, ACSF2, ZNF345, SIRT3, C14orf93, PPIC, PGAP3, RABAC1, ITM2B, RNF146, PPCS, MLLT3, AUH, CDKL3, PDLIM1, ALDH6A1, FGGY, PABPN1, CCDC92, MMUT, MPPE1, VPS41, IL10RB, YPEL5, OSBPL9, GOLPH3L, ZNF362, CLN3, RABGAP1L, MRTFB, TBC1D8B, LYRM9, ATG14, ALDH2, SLC44A2, TMEM260, USP48, SLC22A5, CHMP2A, PHYH, PLAAT3, SLC25A29, ZNF224, MYL6, VAV3, PAPSS1, ERMAP, PRMT2, LITAF, AKR1C3, GSDMB, RUFY1, KLC4, ERGIC3, EAPP, PHKB, TCF25, OSBPL1A, NEU1, DNAJB2, GPNMB, NME3, ZNF436, CITED2, SH2B1, ATRAID, ETFDH, ADD1, PPFIBP2, FBXO2, ZSWIM8, STX7, PFDN5, LZTS2, PEPD, IDH1, ANKRD13C-DT, PIGT, NCOA2, KIZ, H2BC5, DCAF5, TLR3, SAT2, HEXA, LAMP1, PLD3, ANKMY2, KLHDC8B, SOX4, TRIM2, OPTN, CLIC3, HECTD4, MRPS14, PCYOX1, MR1, ACADSB, DMXL1

Pathway: MAPK